Organism: Homo sapiens
Source: Enrichr library LINCS L1000 Chem Pert Consensus Sigs
Set type: genes differentially expressed after treatment with a drug or compound
Resource: https://maayanlab.cloud/sigcom-lincs/#/Download

Up-regulated or higher (247):
ADAMDEC1, ADAT1, ADGRG2, ADH1B, ADIRF, AKR1C1, AKR1C2, AKR1C3, ALDH5A1, ANKMY2, APOA1, APOB, APOLD1, AQP1, AQP9, ARID5B, ARL4C, ARL6IP1, ATP6V1A, ATP6V1D, BANK1, CCL19, CCL20, CCL21, CCL5,
CCNG1, CD200, CD3D, CD44, CD8A, CD93, CDCA4, CDH1, CDH5, CDK2AP1, CHN1, CHN2, CLEC4A, CLEC7A, CLGN, CLIC2, CNOT7, COL15A1, COL1A2, COL6A2, COLEC12, CPE, CPS1, CRIP2, CRTAC1,
CSGALNACT1, CST6, CSTA, CTBP1, CTSE, CTSS, CXCL10, CXCL11, CYP1B1, CYP26B1, DAP, DAXX, DDAH2, DEFA5, DENND4C, DIRAS3, DKK1, DMAC2L, DNAJA3, DNAJB6, DPYSL3, DSG1, DSG2, DUOX2, E2F2,
EGFL6, EIF2S3, EIF3G, EIF4B, EMP2, ENPP2, EPHB2, ERAP2, ERGIC3, ESD, F5, FABP4, FABP6, FAXDC2, FGF13, FGFR1, FGFR3, FZD6, GALNT12, GATA2, GM2A, GMPS, GNAS, GNG5, GPC3,
GPR171, GPX2, GRAMD1C, GREM1, GSTO1, GTF3A, GZMB, GZMH, H6PD, HMGCS2, HOPX, HS3ST3A1, HYAL1, IDO1, IFI44L, IFIT3, IGFBP2, IGFBP5, IKZF1, IL20RA, IL7R, IRS1, ISCU, ITGA6, ITGA7,
ITK, JUP, KIF14, KLRK1, KRT1, KRT81, KYNU, LAMP3, LDOC1, LEF1, LEPROT, LGR5, LIMS1, LMO2, LOXL2, LRRFIP1, LYZ, MAF, MAFB, MAFG, MAP4K4, MAST4, MATN2, MBD2, MCAM,
MEA1, MECOM, MGP, MMP12, MMP9, MSLN, MYBL1, MYRIP, NFATC3, NMRK1, NT5E, NTS, OAS1, OAS3, PABPC3, PCBP2, PCK1, PDGFD, PHF1, PKIA, PLBD1, PLCB4, PLPP3, PLSCR1, PLXND1,
PPT1, PRDX2, PRKD3, PTGER4, PTMA, QPCT, QPRT, RAI14, RAMP1, RANBP9, RAP2A, RARRES1, RBMS1, REEP5, RFNG, RFX5, RGL2, RGS13, RGS5, RSAD2, S100A10, SCML1, SERINC5, SERPINA1, SERPINB5,
SFTPA2, SFTPB, SH3BP4, SKAP2, SLC6A14, SMC1A, SMYD2, SP140L, SPINK1, SPRED2, SQOR, SRGN, ST6GAL1, STAU1, STC1, TAL1, TARBP1, TBC1D31, TBC1D9B, TCF7, TENT5A, TFPI, TGFBI, TLR4, TMBIM6,
TMEM255A, TMSB15A, TMT1A, TNFRSF9, TNFSF10, TNFSF11, TNS3, TOX, TPSAB1, TPSB2, TRIB2, TRIM8, TRPS1, TSPAN8, TYRP1, USP7, UTP14A, VPS28, VWF, XPO7, XRCC5, YBX1

Down-regulated or lower (246):
ACAT1, ACTA1, ACTC1, ADAM10, ADAMTS1, AEBP1, AGPAT2, AGT, AK1, AKAP12, AKR1B1, AKR7A3, ALDOC, ALOX5AP, AMD1, ANK3, APOBEC3B, ARCN1, AREG, ARHGAP29, ARHGAP32, ARHGEF18, ARHGEF4, ARMCX1, ASL,
ASNS, ATP2A2, ATXN1, AZU1, BEX4, BIN1, BSG, BTBD3, BTG2, C1QBP, C1QTNF3, CA12, CA2, CADM1, CAMK2N1, CAPN3, CASD1, CCNT1, CD22, CD37, CDC25B, CDK1, CDK6, CELF2, CGRRF1,
CHAC1, CHIC2, CKM, CLIP2, COA3, COG2, COL4A5, COMMD8, COQ8A, CPM, CREB5, CRYAB, CX3CR1, CXCL1, CXCL6, CYB5R2, DCN, DCUN1D4, DDX3Y, DLD, DNAJB9, DNAJC12, DNM1, DPAGT1, DSE,
DUSP1, DUSP10, EDN1, EFNA1, EHD2, ELP5, ETFA, ETHE1, ETS1, EVI2A, FAP, FBLN5, FBN2, FCMR, FEZ1, FLRT3, FRS2, GABBR1, GALE, GATM, GPM6B, GTF2E2, GTPBP4, GUCY1A1, GUCY1B1,
HBEGF, HDAC9, HLA-DMA, HPGD, HSPA1A, HSPA2, IDH3A, IGFBP6, IL1A, IL1B, IL1RAP, IL32, IMPA2, INHBA, INSIG1, ISLR, JAM3, JUNB, KAZN, KDELR3, KLHL41, LAMP5, LARP4, LIMA1, LTF,
MAGED1, MAOB, MAP3K4, MAPK6, MAPKAPK2, MB, MCL1, MCOLN1, MFAP2, MGLL, MID1IP1, MME, MMP11, MMP3, MPDU1, MRPS12, MRPS16, MRPS2, MRPS28, MSRB2, MTCL1, MTRR, MYH10, MYL1, MYO6,
NBPF10, NDUFS2, NID1, NME1, NNMT, NOX4, NPC1, NPY, NRCAM, NSMF, NT5DC2, NVL, NXN, ORC5, P4HA2, PAFAH1B1, PALLD, PCLAF, PCSK6, PDCD6, PDGFRA, PFKM, PHYH, PLAC8, PMM1,
POLR2L, PRKCZ, PRMT5, PSMB5, PSMD13, PSMD3, PUF60, QDPR, RABAC1, RBM7, RBP1, RETREG1, REXO2, RFC2, RFK, RPS4Y1, RRBP1, RSU1, RTL8C, RTN2, RUFY3, RUNX1, RXRA, SCGB2A1, SEC16A,
SENP6, SERPINB2, SIDT2, SIK3, SLC15A2, SLC1A1, SLC39A14, SLN, SNAI2, SPEN, SPON1, SPON2, SPTSSA, SRP54, SST, STK10, TAGLN, TAGLN2, TBL2, TCF21, TFB2M, TFPI2, THBS2, TNNC2, TPD52L1,
TPST1, TRAPPC4, TSPAN6, TST, TTN, TXNDC9, UGDH, UPP1, UQCRFS1, USP3, WASF1, WASHC4, WASL, WTAP, YWHAH, ZCCHC24, ZEB1, ZFP36, ZNF365, ZNF586, ZW10

Set: MW-STK33-3A
